# GSE129389 0 V 6 TROPIFEXOR MOUSE

Organism: Mus musculus
Source: Enrichr library RummaGEO DrugPerturbations 2025
Set type: genes differentially expressed after treatment with a drug or compound
Resource: https://rummageo.com/

Up-regulated or higher (1341):
4833439L19Rik Aadat Aass Abcb11 Abcc5 Abcf1 Abcg1 Abcg5 Abhd10 Abhd11 Ablim1 Acad10 Acap1 Acbd3 Ace Acmsd Acot13 Acot6 Acot9 Acp6 Actg1 Actn1 Adamts15 Adamts7 Adamts9
Adamtsl1 Adamtsl4 Add3 Adgrg1 Adgrg2 Adgrl2 Adhfe1 Adm2 Adprm Adsl Adss1 Adss2 Afg2a Afg3l2 Agap1 Agbl3 Agbl5 Agpat5 Agxt2 Aida Aifm2 Ajuba Ak4 Akap8 Akr1b1
Akr1d1 Akr1e1 Alas1 Aldh1a3 Aldh1l1 Aldoa Aldoc Alg10 Alg14 Alk Alkbh6 Alpk1 Alpl Amacr Amdhd1 Amn Angpt4 Angptl2 Ank2 Ankrd49 Anp32b Anxa4 Anxa5 Anxa6 Anxa7
Aox1 Ap1ar Ap1s1 Ap3m2 Ap4s1 Apbb3 Apela Apoc2 Apool App Aprt Aqp4 Araf Arap1 Arfip2 Arfrp1 Arhgap18 Arhgap23 Arhgdia Arhgef16 Arhgef2 Arhgef39 Arhgef5 Arhgef7 Arl4d
Arl6ip5 Armc8 Arpc1a Arpc2 Arpp19 Arrdc2 Asap3 Asb4 Asgr2 Asns Asrgl1 Atf3 Atg16l1 Atp4a Atp5f1b Atp5f1c Atp5mc1 Atp5me Atp5po Atp6v0e2 Atp6v1b1 Atp9a Atxn10 B4galt5 Baiap2
Bbip1 Bbs4 Bcl2 Bcl2l1 Bex2 Bex4 Birc2 Blcap Blvrb Bmp6 Bmp7 Bola3 Bsg Btbd8 Btc Bud23 Bzw1 Ca14 Cab39l Cabin1 Cachd1 Cacna1b Cacna2d4 Cadm1 Camk2d
Cap2 Capn10 Caprin1 Cpb2 Card10 Casp7 Casr Cast Cbr1 Cbr3 Cc2d1b Ccar1 Ccar2 Ccdc107 Ccdc120 Ccdc122 Ccdc159 Ccdc174 Ccdc181 Ccdc183 Ccdc3 Ccdc38 Ccdc66 Ccdc68 Ccdc88c
Ccdc9 Ccna2 Ccnd1 Ccne1 Ccnq Ccpg1 Cct7 Cd151 Cd2bp2 Cd82 Cdc20 Cdc25a Cdc42ep1 Cdc42se1 Cdc6 Cdca4 Cdcp1 Cdh15 Cdhr5 Cdk11b Cdkl2 Cdkn2c Cds2 Cenpt Cep15
Cers2 Cfap44 Cfap54 Cfb Cgnl1 Cgref1 Cgrrf1 Champ1 Chchd4 Chd1l Chid1 Chmp2b Chmp4c Chpf Chrm1 Chsy1 Churc1 Ciapin1 Cib3 Ckap2l Clasrp Clcn7 Cldn6 Clec5a Clic3
Clpb Clu Cnn3 Cnnm3 Cnot10 Cog1 Cog8 Col12a1 Col16a1 Col9a2 Cops7a Coq10b Coq2 Coq4 Coq7 Coro6 Coro7 Cox17 Cox19 Cox5a Cox5b Cox7a2l Coxfa4 Cp Cpeb1
Crim1 Crip1 Crip2 Crisp2 Crls1 Cryl1 Csnk1g2 Csrp2 Cst7 Cstf2t Cth Ctnna1 Ctnnal1 Ctnnbip1 Ctps1 Ctr9 Cuedc2 Cul9 Cxadr Cyb561 Cyb5d1 Cyp20a1 D5Ertd579e Daam1 Dab2ip
Dcdc2b Dchs2 Dcph1 Ddah1 Ddit4l Ddo Ddx1 Ddx24 Ddx39b Ddx41 Ddx5 Cr2 Dffa Dgkd Dglucy Dhrs7b Dhrs9 Diaph3 Dlgap4 Dlgap5 Dmac2l Dmpk Dmtf1 Dmwd Dmxl2
Dnah1 Dnah5 Dnah8 Dnlz Dnttip1 Dph2 Dppa5a Dqx1 Drc1 Dsc2 Dspp Dstn Dtl Dus1l Dusp14 Dusp4 Dusp8 Dync2li1 Dynll1 Dyrk3 Ece1 Echdc2 Echdc3 Eda Eef1a1
Eef1b2 Eepd1 Efcab9 Lbp Eif1ax Eif2b4 Eif2d Eif2s1 Eif3e Eif4a1 Eif4e3 Eif4ebp3 Eif4h Eif6 Elmo1 Elovl7 Emc2 Emp2 Enc1 Endod1 Entpd2 Epb41 Epb41l1 Epb41l4a Epb41l5
Epha1 Ephx1 Eppk1 Erbin Ero1b Esam Esrra Etnk2 Etnppl Ets2 Ewsr1 Exosc10 Ext1 F11r F2rl1 Faap100 Fabp6 Fam120b Fam161a Fam162a Fam163b Fam171b Fam181a Fam241a Fam241b
Fam47e Fam53a Fam98a Fam98b Farp1 Fastk Fbxl14 Fbxl6 Fbxw11 Fdft1 Fdxacb1 Fem1c Fermt1 Fes Fez2 Fgf21 Fgfr2 Fhad1 Fhit Fkbp1a Flad1 Flii Fmo1 Fmo2 Fmo3
Fmo5 Fnbp1l Fndc10 Folh1 Frat2 Fry Frzb Fsaf1 Fundc2 Fut1 Fxyd1 Fyb2 Fzr1 G3bp1 G3bp2 G6pc2 Gabrb3 Gadd45b Gal3st4 Galk1 Galns Galnt10 Ganc Gar1 Gas2l1
Gata6 Gatd1 Gbe1 Gbx2 Gca Gcgr Gch1 Gclm Gcnt2 Gdi2 Gfod2 Ggct Ggt6 Gipc1 Gipc2 Glipr2 Glis3 Glt1d1 Glyctk Cycs Gmcl1 Gmds Gmfb Gmfg Gnai2
Gnb1 Gne Gng12 Gng5 Gnl2 Gnpat Gnpnat1 Golm1 Gpatch11 Gpatch3 Gpld1 Gpn2 Gpr12 Gpr37l1 Gpr39 Gprc5c Gpx1 Gpx2 Gpx4 Gpx7 Gramd1c Greb1 Grhl2 Gripap1 Grm8
Gsap Gsg1l Gsn Gstt1 Gtf2a2 Gtpbp2 Gtpbp4 Guf1 Gyg1 H13 H1f2 H1f4 H3-3B Habp2 Habp4 Hacd2 Hal Haus7 Hbegf Hdac8 Heatr1 Heatr6 Hemk1 Herc3 Hes7
Hexa Hexb Hexd Hgh1 Hhipl2 Hibch Hjurp Hjv Hmga1 Hmgb2 Hmgb3 Hmgcr Hmgn2 Hnmt Hnrnpc Hnrnpf Hnrnph1 Hnrnpm Hs6st2 Hsd17b13 Hsd17b6 Hsf2bp Hspa12a Hspe1 Htatip2
Idh3b Idh3g Ier2 Iffo2 IFI27L2 Ifi35 Ifih1 Ifnlr1 Ift172 Igf2bp1 Igfbp2 Igfbpl1 Iglon5 Ihh Ikbkb Il1r1 Il22ra1 Ildr2 Ilf3 Impa1 Inca1 Inip Inka1 Inpp5j Insyn1
Invs Ipo5 Iqsec1 Ism2 Ist1 Itfg1 Itih5 Itm2b Itpkc Jarid2 Kbtbd11 Kbtbd3 Kcnab1 Kcng4 Kcnh7 Kcnk5 Kctd3 Kdf1 Kdm2a Khdrbs1 Mpp1 KIF4A Kifc2 Kifc3 Sco1
Klc3 Klhdc7b Klhdc8b Klhl3 Klrb1 Kmo Kmt5a Kntc1 Kpna2 Krabd3 Krr1 Krt18 Krt20 Krt23 Krt28 Krt8 Kyat3 Lacc1 Lama5 Lamtor1 Laptm4b Las1l Lasp1 Lcn10 Lcn8
Dld Ldlrad4 Lhx2 Lhx6 Lig4 Limch1 Limd1 Limk1 Lipt2 Lmna Lmo2 Lmo4 Lmo7 Lratd2 Lrrn4 Lrp11 Lrrc20 Lrrc55 Lrrc58 Lrrc75a Lrrc8d Lrtm2 Lsmem2 Lsr LTO1
Ly6d Ly6e Lynx1 Lyplal1 Lyrm2 Lyrm7 Lztr1 Maea Mafg Magohb Mal2 Man1a2 Man2b2 Man2c1 Map1lc3a Map3k13 Map7d1 Mapt Marcksl1 Marveld2 Mast2 Mat2a Lpcat4 Mcee Mcm3
Mcm4 Mcm5 Mcm6 Mcrip1 Mcrs1 Mdh1 Megf9 Metap1 Mettl15 Mfge8 Mgst3 Micall2 Micos13 Micu1 Micu2 Mief2 Mier2 Mims1 Misp3 Mixl1 Mkln1 Mmachc Mme Mmp24 Morc3
Mphosph10 Mpnd Mpp7 Mpv17l Mrm3 Mrpl18 Mrpl19 Mrpl24 Mrpl35 Mrpl50 Mrs2 Msto1 Mterf2 Mthfd2 Mthfs Mthfsd Mtln Mtmr11 Mtnap1 Mtpap Mvb12a Mvk Mvp Mx1 Mybl1
Mycbp Myg1 Myh10 Myh7b Myh9 Myl12b Myl6 Mylk Myo10 Myo19 Myo1c Myo1e Myo1d Myo5b Myot Myzap Naa20 Naa40 Nabp1 Nampt Nans Nat10 Nbeal1 Nccrp1 Ncdn Ncoa7
Ncor2 Ndrg2 Ndufa13 Ndufa8 Ndufab1 Ndufaf4 Ndufaf5 Ndufb6 Ndufs3 Ndufs6 Ndufs7 Ndufv1 Necab2 Nectin2 Nedd9 Nek5 Nell1 Nemf Nenf Neu3 Nfkb2 Nfkbib Nfya Nfyc Nifk
Nipal3 Nisch Nkiras2 Nln Nme4 Myc Nol4l Nol6 Nolc1 Nop16 Nop56 Nop58 Notum Nox4 Npffr1 Nphp1 Npm1 Npr3 Nqo1 Nr0b2 Nr1i2 Nrg1 Nrip1 Nrxn2 Nrxn3
Nsun2 Ntn1 Ntrk2 Nub1 Nucleolin Nudt13 Nudt18 Nudt19 Numa1 Nup210 Odc1 Odr4 Ogfr Olfm2 Olfm3 Olfml1 Olig1 Omd Ophn1 Orc4 Ormdl3 Osbpl3 Osbpl5 Osgin1 Osgin2
Ost4 Ostf1 Otud1 Otud7b Oxa1l Oxnad1 P2rx5 Pabpc4 Pacs1 Paip2b Palmd Parp10 Parp12 Parp16 Parp4 Patj Pax2 Paxx pc Pcgf3 Pclaf Pdcd11 Pde4a Pde4c Pde4d
Pdgfa Pdha1 Pdk4 Pdlim1 Pdss1 Pecr Pef1 Pepd Per2 Pex19 Pfdn1 Pfkfb3 Pgap6 Pgk1 Pgls Phka1 Phkb Phlda2 Phyhd1 Pick1 Pik3ap1 Pitpnm2 Pak1 Pla1a Pla2g3
Pla2g6 Plat Plbd2 Plgrkt Plin5 Plk1 Plk2 Plpp2 Plpp5 Plppr2 Pls1 Plscr2 Pnpla2 Pnpo Pold4 Polr1a Polr1c Polr1g Polr2e Polr2l Polr3gl Pop1 Postn Pou2f3 Ppa1
Ppargc1b Ppia Ppif Ppil4 Ppl Ppp1r13b Ppp1r13l Ppp1r14b Ppp4c Pprc1 Preb Prelid2 Prelid3b Prkab1 Prkca Prmt2 Prmt5 Prmt7 Prpf3 Prpf39 Prps1 Prune1 Psat1 Psma1 Psmb10
Psmd8 Psme2 Psmg2 Pspc1 Pstpip2 Tep1 Ptgds Ptgr1 Ptpdc1 Ptpn21 Ptprs Pts Pwwp2b Pxylp1 Pyroxd2 Qrsl1 Qsox1 Rab11fip4 Rab3il1 Rab5if Rabl6 Rack1 Rad51d Rad54b Rad54l2
Ramp1 Rap2c Rapgef4 Rarres2 Rasal2 Rasl10a Rasl11b Rasl12 Rbck1 Rbis Rbm17 Rbm18 Rbm19 Rbm24 Rbm39 Dsc1 Rcc1l Rccd1 Rdh10 Rdh13 Reck Rela Rexo4 Rgs8 Rhbdf1
RHCE Rhoa Rhod Rida Rigi Rin2 Riok2 Ripk4 Ripor2 Ripor3 Rnase12 Rnase4 Rnd2 Rnf149 Rnf152 Rnf32 Rnf40 Rpl12 Rpl13 Rpl15 Rpl21 Rpl22l1 Rpl23 Rpl26 Rpl3
Rpl35 Rpl7 Rpl7a Rplp0 Rplp1 Rps18 Rps6kc1 Rps7 Rpsa Rragc Rras Rrbp1 Rrp12 Rsad1 Rsl24d1 Rsu1 Rtcb Rundc3b Rusc2 Rwdd3 Safb2 Samd10 Samd4 Samd9l Sar1a
Sbds Scamp4 Scamp5 Scarb1 Cd36 Scgb1c1 Scmh1 Scn2a Sco2 Scoc Scube1 Scyl2 Sdhc Sdr39u1 Sema3b Sema6c Septin11 Serpinc1 Setbp1 Setd4 Aig1 Sh2b1 Sh2d4a Sh3gl1 Shank2 Shisa7
Shroom3 Siae Sik1 Simc1 Sir2l1 Sirpa Siva1 Ski Slbp Slc10a3 Slc12a4 Slc12a6 Slc13a5 Slc16a5 Slc17a4 Slc18a1 Slc1a1 Slc1a6 Slc20a1 Slc22a3 Slc25a17 Slc25a22 Slc25a3 Slc25a37 Slc25a5
Slc26a1 Slc26a6 Slc2a1 Slc2a13 Slc2a2 Slc30a1 Slc30a9 Slc39a4 Slc46a3 Slc48a1 Slc49a3 Slc4a9 Slc51b Slc52a2 Slc67a1 Slc6a13 Slc6a6 Slc6a8 Slc6a9 Slc8b1 Slc9a8 Slco4a1 Smarce1 Smg5 Smg6
Smg7 Smim8 Smoc2 Smpd3 Smpdl3a Smyd2 Snapc1 Snrpn Snta1 Snupn Snx17 Snx6 Soat2 Xdh Spa17 Sparcl1 Spatc1 Spats2l Specc1 Spef2 Spg7 Spink1 Spint2 Spire2 Spmip2
Spmip3 Spns2 Spring1 Sptan1 Sptssa Sqor Sqstm1 Srd5a1 Add1 Srek1ip1 Srgap2 Sri Srl Srsf3 Srsf6 Srsf7 Srxn1 St8sia3 Stambpl1 Stap2 Stc1 Steap3 Stim2 Stk10 Stk39
Stk4 Stmnd1 Stoml1 Stradb Stx7 Stxbp2 Stxbp6 Suclg1 Sulf2 Supt20 Supt5 Supt7l Synm Synrg Syt12 Syt14 Syt9 Taf1c Tapbp Tatdn1 Tax1bp3 Tbc1d2 Tbl3 Tcaim Tcea3
Tceal5 Tceal8 Tcerg1 Tcf23 Tcf7l2 Tcim Tcp1 Tcta Tctn3 Tead1 Tecta Tekt5 Terf2ip Tet2 Tfap2e Tfb1m Tfrc Tgfa Tgfbi Tgfbr2 Themis Thoc1 Thop1 Thumpd1 Thumpd3
Tifa Timm10 Timm44 Timm50 Tinag Tkt Tlcd4 Tle3 Tle4 Tlr3 Tm4sf4 Tmbim1 Tmc7 Tmem106a Tmem123 Tmem141 Tmem161b Tmem169 Tmem178 Tmem185a Tmem191 Tmem219 Tmem220 Tmem237 Tmem248
Tmem268 Tmem276 Tmem35b Tmem43 Tmem71 Tmem98 Tmprss4 Tmtc4 Tnfrsf10b Tnfrsf12a Tnfrsf14 Tnfsf15 Tnip1 Tnxb Tomm40 Top2a Tor1b Tor2a TP63 Tpd52 Tpd52l2 Tpk1 Tpm2 Tpr Tprkb
Tpx2 Tra2b Traf2 Trak2 Trank1 Trh Trib3 Trim13 Trim14 Trip10 Trip6 Trmt1 Trmt10a Trmt1l Trmt2a Trmt6 Trpm6 Trpt1 Trpv1 Tsku Tspan15 Tspan4 Tsr1 Tstd1 Ttc1
Ttc13 Ttc32 Ttc39a Ttl Ttpa Ttyh1 Tuba8 Tuft1 Tut1 Txn1 Txndc16 Txnrd1 Tymp Tysnd1 U2surp Uap1l1 Uba3 Ubac1 Ubap2 Ubd Ubl3 Ubl4a Ubtd2 Uhrf1 Unc79
Upf1 Upf2 Upp1 Uqcrfs1 Uqcrh Uros Use1 Usp19 Usp20 Usp22 Usp4 Utp4 Vamp5 Vasn Vav2 Vcpkmt Vdac2 Veph1 Vezt Vipas39 Vkorc1 Vopp1 Vps28 Vtcn1 Vwa3b
Vxn Wdhd1 Wdpcp Wdr1 Wdr36 Wdr43 Wdr54 Wfdc1 Wfdc3 Whamm Whr1 Wipf3 Wnk4 Wnt8b Wsb2 Wwc2 XNDC1N Xpnpep1 Xrcc5 Xrra1 Ybx3 Yme1l1 Ypel3 Ywhah Zbed4
Zbtb21 Zbtb37 Zbtb42 Zc2hc1a Zc3h13 Zc3h7b Zc3hav1 Zfand1 Zfp202 Zfp385a Zfp513 Zmiz2 Zscan22 Zyx

Down-regulated or lower (1105):
2900026A02Rik A1bg A1cf Aagab Aatk Abcc9 Abcd2 Abhd17c Abhd6 Abi3bp Ablim3 Acaa2 Acap2 Acat1 Acbd5 Acox1 Acp3 Acsl1 Acsl5 Acsm3 Actr8 Adam9 Adamts13 Adamts5 Adamts6
Adcy9 Adgra3 Adgrv1 Adi1 Adipor2 Adk Adra1d Adra2c Adrb3 Afm Afmid Agap2 Agmat Ago1 Agt Ahcy Aifm3 Akap1 Alb Aldh8a1 Alg11 Alkbh5 Als2 Amigo1 Amigo2
Ammecr1l Angptl3 Ank Ank3 Ankrd33b Anp32a Anpep Ap3m1 Ap5s1 Apcs Aplf Apoa1 Apoa2 Apoa4 Apoc4 Apoe Apoh Apom Aqp9 Arfgap2 Arfgef2 Arhgap24 Arhgap35 Arhgap42 Arhgap6
Arhgef11 Arhgef12 Arl15 Arl4a Arl5a Arl6ip1 Arrdc3 Arrdc4 Arsb Arsg Asap1 Aspscr1 Astn2 Atf5 Atf6 Atf7 Atg101 Atg14 Atg2b Atg3 Atg7 Atosa Atp11c Atp2b2 Atp8b4
Atrn Atxn2 Avpr1a Awat2 Azgp1 B3galt1 B4galnt1 Bace1 Bach2 Bag4 Bahcc1 Baiap2l1 Bbox1 Bcar1 Bcl2l2 Bco1 Bcr Bdh1 Bicral Bik Bmf Bmp1 Brd3 Bricd5 C1galt1
C1rl C2cd2l Ca1 Cabyr Cacna1d Cacna1e Cadm4 Cald1 Camk1d Camk2n1 Capn8 Ca3 Casd1 Casp9 Cbs Cbx2 Ccbe1 Ccdc152 Ccdc22 Ccdc93 Ccnd3 Ccnf Ccng2 Cct8 Cd164
Cd302 Cd81 Cda Cdc37l1 Cdh18 Cdip1 Cdk2 Cdo1 Cebpa Cecr2 Cela1 Cfap20 Cfi Cflar Chac2 Chd3 Chek2 Chi3l1 Chic1 Chn2 Chp1 Chpf2 Chpt1 Chrnb2 Chuk
Ciao1 Cib2 Cimip3 Cirsr Clcc1 Cldn12 Cldn14 Cln8 Clock Clstn3 Cmbl Cmip Cmtm8 Cnbp Cnksr3 Cnmd Cnot6 Cnpy4 Coasy Cobl Cobll1 Col18a1 Col27a1 Colec12 Copb1
Coq10a Cpeb4 Cped1 Cpne2 Cpox Crip2 Crybg3 Csk Cspg5 Csrnp1 Ctdsp1 Scp2 Ctdspl Ctif Ctsh Ctsz Cxcl12 Cyb5a Cyb5b Cyb5rl Cyp17a1 Cyp2e1 Cyp46a1 Cyp4b1 Cyp7a1
Cyp8b1 Cys1 Cyth1 Dact1 Daglb Dazap2 Dcaf10 Dcaf7 Dclk3 Ddi2 Ddr2 Dek Dennd4a Depdc5 Deptor Derl1 Dgat2 Dgka Dhrs1 Dhx36 Dio1 Dixdc1 Dlg1 Dmac2 Dna2
Dnajc22 Dnase1 Dnase2a Dnmt3a Dock4 Dolpp1 Dpy19l1 Dpy19l3 Dpyd Dtnbp1 Dync1h1 Dynll2 Dyrk1b Dyrk2 E2f8 Ebp Ebpl Ech1 Eci1 Edc3 Ednra Efna1 Efna3 Ehbp1 Ei24
Eif5 Ell2 Elovl2 Elp4 Emc7 Endog Enpep Enpp3 Ep400 Epas1 Hlf Epb41l4b Epc2 Erbb3 Erg Eri1 Etv3 Extl1 Extl2 Extl3 F7 F8 Fabp1 Fads1 Fahd1 Fam107b
Fam13a Fam174b Fam20a Fam219a Fam222a Fam53b Fam89a Fam91a1 Fbp1 Fbxl20 Fbxl22 Fbxo17 Fbxo21 Fbxo22 Fbxo31 Fbxo32 Fbxo34 Fbxo38 Fbxo8 Fbxw9 Fermt2 Fga Fgb Fgd6 Fgf1
Fgfr4 Fgg Fgl1 Fign Fitm1 Flcn Flot1 Fn3k Fnip1 Fnip2 Fnta Foxn3 Foxo4 Foxp2 Fras1 Furin Fzd1 Fzd5 Fzd8 Gabarapl1 Galc Galnt15 Gan Garem1 Gas1
Gas2 Gask1a Gc Gcdh Gdf10 Gfra1 Gga2 Ggnbp2 Ghrl Gid4 Gjb1 Gjb2 Glb1 Glce Glp2r Glrx Glul Gmnn Gna13 Gna14 Gnai3 Gnal Gnat1 Gnmt Gnpda1
Gnptg Golim4 Gopc Got1 Gpc1 Gpc4 Gpd2 Gpr135 Gpr19 Gpsm2 Gpt2 Gpx6 Gramd2b Grb2 Grem2 Grpel2 Guca1a Gucy1a1 Gys2 H2aj H6pd Hagh Hao1 Hao2 Hbp1
Hbs1l Hcn4 Hdac6 Heca Hdc Helb Hgfac Hip1r Hipk1 Hipk3 Hlcs Hmcn1 Hmgcl Hmgcs2 Hpd Hs1bp3 Hsd11b1 Hsd17b10 Hsd17b12 Hsd3b7 Hspb6 Hspb8 Hunk Hykk Iah1 Id2
Ide Idh1 Igip Il13ra1 Il17ra Il1rap Il31ra Il34 Ing2 Inhbc Inmt Inpp4a Inpp5b Insr Ip6k1 Ipmk Ipo8 Iqgap2 Ireb2 Irf2 Irf6 Irx1 Isoc1 Itch Itga1
Itga3 Itih1 Itih4 Itpka Itpr2 Itprid2 Jade1 Jag1 Jmy Junb Kank1 Kat2b Kcmf1 Kcnab2 Kcnb1 Elk1 Kcnj15 Kcnj8 Kcnk10 Kcnn2 Kcp Kctd15 Khnyn Kif1b Kif21a
Klb Klf10 Klf11 Klf12 Klf9 Klhdc3 Klhdc7a Klhl2 Kyat1 Kynu L2hgdh L3hypdh Lactb Lama3 Lamp2 Ldah Ldha Ldhd Leap2 Lgals1 Lgr4 Lgr5 Lhpp Lifr Lims2
Lin54 Lipe Lman1 Lmbrd2 Lpcat3 Lpin1 Lrat Lrit1 Lrit2 Lrp6 Lrpap1 Lrrc3 Lrrc42 Lrrc61 Lrtm3 Lsm11 Ly96 Macroh2a1 Maf Maged1 Man1a Map2k5 Map3k20 Gck Mapda
Mapk1 Mapk15 Mapk4 Marchf6 Marf1 Masp1 Mat1a Mbnl1 Mbtd1 Mbtps1 Mcfd2 Mcm10 Mcoln1 Mctp2 Megf8 Mettl26 Mfhas1 Mfsd2b Mgll Mgst1 Mia2 Mia3 Mical2 Mims2 Minpp1
Mmd2 Mmp17 Mn1 Mob3b Mocs2 Mogat1 Mon2 Mpst Mpzl2 Mr1 Mreg Mrgpre Mrpl39 Msh3 Msrb1 Msrb3 Mtm1 Mtmr3 Mtr Mtus1 Mxd1 Mxd4 Mxi1 Mycl Myorg
N4bp2l1 Nab2 Nadk Nadk2 Ncald Nckap1 Ncoa4 Ndfip1 Necap1 Nedd4 Neil2 Nfatc3 Nfe2l1 Nfia Nfil3 Nfyb Ngfr Ngly1 Nit2 Nlrp12 Nmt2 Nnmt Npc1 Nqo2 Nr1d1
Nr1h4 Nr2c1 Nr2c2 Nr5a2 Nrbf2 Nrbp2 Nrn1 Nrp2 Nrxn1 Nt5e Ntn3 Ntn4 Ntrk1 Nudcd3 Nudt7 Nxpe2 Nxt2 Oaf Oat Oaz1 Oaz2 Ociad2 Ocstamp Ogn Opn1sw
Ormdl2 Oser1 P2ry4 Pah Pals2 Paox Paqr3 Paqr9 Pard3 Pard3b Pcdh20 Pced1a Pced1b Pcgf2 Pcmtd1 Pcnt Pctp Pdcd4 Pdcd6ip Pde3b Pde4b Pde8a Pde9a Pdpk1 Pdzk1
Pdzrn3 Pear1 Peds1 Pex7 Pfkfb1 Pfkm Pgcka1 Pgm3 Phf19 Phf3 Phlpp1 Phtf1 Pi4k2b Pias3 Piga Pik3ca Pik3r1 Pik3r4 Pim3 Pipox Pkdrej Pklr Pla2g12a Pla2g15 Pla2r1
Pld6 Plekha6 Plekhf1 Plekhf2 Plekhg3 Plekhg5 Plg Plin4 Plk3 Plpp3 Plxna2 Pmepa1 Pmm1 Pnma8c Podn Pola2 Pole4 Polg Pon1 Porcn Ppara Ppargc1a Ppm1a Ppm1b Ppm1k
Ppm1l Ppm1m Ppp1r14a Ppp1r2 Ppp2r1b Ppp2r3a Ppp2r5a Ppp2r5e Ppp6r3 Pqbp1 Prdm10 Prdx1 Prep Prkag2 Prkar2a Prkce Prkd3 Prkg2 Prlr Prob1 Proca1 Prodh2 Prps2 Prr16 Prr36
Prss8 Prxl2b Psma1 Psma2 Psma3 Psma5 Psma6 Psmb1 Psmb3 Psmb4 Psmb6 Psmc1 Psmc3 Psmc6 Psmd1 Psmd14 Psmd2 Psmd3 Psmd7 Psmd9 Psme4 Ptbp1 Ptbp2 Pten Pter
Ptgr3 Ptp4a1 Ptp4a2 Ptprb Ptprd Pxk Pxmp4 Rab13 Rab17 Rab29 Rab34 Rab36 Rab5a Rabep2 Rad23b Raf1 Ralgapa2 Rap2a Rarres1 Rassf3 Rassf5 Rassf6 Rbbp9 Rbl2 Rbm20
Rbm33 Rcbtb1 Rcl1 Rdh16 Rdx Rec8 Reep3 Reln Reps2 Retreg1 Retreg3 Retsat Rfc3 Rgn Rhbg Rhou Ric1 Rmc1 Rmdn2 Rmnd5a Rnf103 Rnf125 Rnf141 Rnf145 Rnf169
Rnf214 Rpain Rpgrip1 Rpl3 Rps6ka1 Rptor Rrm2 Rspo3 Rtf2 Rtn4rl1 Rtp3 Rxra S1pr2 Sall2 Samd8 Sash1 Sc5d Scap Scara5 Scart1 Scnn1a Sdc2 Sdc4 Sdr9c7 Sec22c
Sec24a Selenok Selenop Selenow Sema4a Sephs2 Serpina6 Serping1 Sertad2 Sertad3 Setd1b Sap130 Sgpl1 Sgsm1 Shld1 Shld2 Shmt1 Sigirr Sik3 Sipa1l3 Six5 Skic3 Skic8 Slc10a1 Slc12a2
Slc12a7 Slc13a2 Slc13a3 Slc15a5 Slc16a10 Slc16a13 Slc16a2 Slc17a8 Slc19a2 Slc1a2 Slc20a2 Slc22a15 Slc22a23 Slc23a2 Gda Slc25a23 Slc25a33 Slc25a34 Slc25a42 Slc25a44 Slc25a45 Slc26a1 Slc26a11 Slc26a4 Slc27a2
Slc29a1 Slc2a8 Slc30a5 Slc31a1 Slc35b4 Slc35e3 Slc37a3 Slc38a2 Slc38a4 Slc38a5 Slc39a14 Slc39a5 Slc40a1 Slc46a1 Slc49a4 Slc60a1 Slc66a1 Slc66a2 Slc7a2 Slc8a3 Slco2a1 Smad4 Smad5 Smad6 Smc3
Smim1 Smim13 Smoc1 Sntb2 Snx30 Snx7 Sorbs1 Sorbs3 Sos1 Sox6 Sp3 Spag9 Spast Spc25 Spop Spryd3 Srgap3 Srpk2 Ssbp3 St3gal3 St3gal4 St3gal5 St6gal1 Stag2 Stam
Stard13 Stard4 Stat3 Stimate Stk16 Stmp1 Stom Stx1b Stx2 Susd4 Susd6 Syap1 Syce2 Syde2 Syne2 Syp Sytl1 Tab2 Taf13 Tafa2 Tanc2 Tango2 Tango6 Taok3 Tardbp
Tbc1d8 Tbccd1 Me1 Tcf7l2 Tcp11l2 Tedc2 Tenm3 Tent5a Tert Tet3 Tfdp2 Tgfbr3 Them4 Thrb Tinagl1 Tinf2 Tk1 Tkfc Tlcd1 Tlk1 Tln2 Tlr5 Tm9sf3 Tmem106b Tmem131l
Tmem144 Tmem164 Tmem184b Tmem19 Tmem215 Tmem243 Tmem254 Tmem256 Tmem263 Tmem266 Tmem47 Tmem51 Tmem63a Tmem79 Tmie Tmprss6 Tmprss7 Tmx4 Tnc Tnfaip8l1 Tnfrsf1a Tnik Tnks2 Tnrc18 Tollip
Tom1l2 Tomm70a Top2b Topbp1 Topors Tpbgl Tpp1 Tpst1 Traf6 Trappc8 Trhde Trim2 Trim62 Tsc1 Tshz1 Tshz2 Tspan12 Tspan14 Tspan31 Tspan33 Tspear Tst Ttc39b Ttc39c Ttr
Txnip Txnrd2 Tyw5 Ube2h Ube2u Ube4b Ubn1 Ubr3 Ubxn2a Ubxn7 Uck1 Ufsp2 Ugcg Ugt3a1 Uhrf2 Ulk1 Ulk2 Umps Upp2 Urad Uri1 Usf3 Usp32 Usp35 Usp45
Uvrag Vcp Vldlr Vps13c Vps37a Vps41 Vwce Washc5 Wdfy2 Wdr26 Wdr7 Wdr81 Wdr90 Wdr91 Wfdc12 Wif1 Wipi1 Wrnip1 Xiap Xpot Xpr1 Xylb Yap1 Yy1 Zap70
Zbtb38 Zbtb39 Zbtb43 Zc3h6 Zfhx3 Zfp36l2 Zfp385b Zfp516 Zfp608 Zfp652 Zfp667 Zfp703 Zfp91 Zfpm1 Zfyve1 Zfyve26 Zhx3 Zkscan1 Zkscan14 Zkscan17 Zmpste24 Zmynd8 ZNF180 ZNF395 ZNF707
Znrf1 Zwint Zzef1

Study: GSE129389
